CPC005 HA1E 6H-ki 8751-10.0
Homo sapiens, Enrichr library LINCS L1000 Chem Pert

Set type: genes differentially expressed after treatment with a drug or compound
Resource: https://clue.io/

Up-regulated or higher (131):
ABCA5, ACTB, ADAMTS7, ADCYAP1, ADH5, AKR1B1, AKR1C3, AOX1, AP2S1, AQP1, ASPN, ATP5F1D, ATXN10, BAHCC1, BARX1, BDH2, C5, CA4, CACNA1I, CAV2, CCND2, CDH3, CEP104, CEP76, CHMP4A,
CLCNKB, CLDN7, CMC2, COIL, COPZ1, CPNE6, CRYGB, CRYGC, CSNK1A1, CTBP2, CTNNAL1, CXCR5, CYCS, DICER1, DIMT1, DNAH17, DPF2, DPT, DTNA, DUSP7, EMC7, ENDOU, EPHX2, FBXO9, FOXC2,
GAPDH, GNA15, GPATCH1, GTF2H2B, H2BC8, HAVCR1, HDAC6, HLTF, HNF4G, HSP90B1, HSPG2, HSPH1, ICOS, IDS, IGHM, IGHMBP2, IL17RC, IL2RG, ITM2B, ITPR1, KCND3, KDM6A, KIF18B, KLHL26, KRIT1,
KRT5, LAMB4, LONP2, LOXL2, MARS1, MCTP1, MELK, NFKBIB, NPAS2, NPEPL1, NPM1, NQO2, NR4A2, NRXN2, NUSAP1, PATJ, PAX4, PHKB, PLP1, PLSCR2, PLXDC1, PLXNA1, POU5F1B, PPP1R14B, PPP1R7,
PRX, PTK2B, PTMA, PTPN21, RBM6, REEP5, RELB, ROBO3, RRAGA, SLC29A1, SMNDC1, SOX4, SPINK2, SPPL2B, SYNRG, TADA3, TAF4, TAPBPL, TBC1D1, TGM2, TJAP1, TLR5, TRPM3, TSKU, UBE2C,
UBQLN2, UTP14A, WASHC3, YRDC, ZNF821, ZNF83

Down-regulated or lower (42):
ZP2, POLR2K, ZPBP, TIMELESS, CD7, BBS4, CCDC92, ASS1, DLK2, EEF1D, EMC8, ZNRF4, LRRC41, ADCY2, DNASE1L1, CYP1A1, ARPP19, TMEM258, DNAJC9, CDK2, ARID1A, PLA2G15, CENPM, DTX3, PPP1R17,
COPB2, OXA1L, MBNL1, CRYZ, NPEPL1, ZNF84, ASAP3, CDH2, COX5A, ZSCAN12, DHRS7B, CEP97, FAM120A, FGA, ZNF839, POLR1HASP, RPA1
